K562 FEDRATINIB 100NM 24H
Homo sapiens, Enrichr library Sciplex Drug Perturbation Signatures 2025

Set type: genes differentially expressed after treatment with a drug or compound
Resource: https://jaspar.elixir.no/

Up-regulated or higher (497):
KDM6A, GALNT10, PPIL2, SMIM14, WASL, STX16, TFRC, ZFAND6, SLIRP, DNM1, MBNL1, ECD, HBG1, STEAP1B, POLA1, TXN2, NCAPD2, USP54, PACS1, RNF19A, FRYL, FNDC3A, PKM, NBEAL1, PDE4D,
MPZ, PDIA6, TBC1D4, BCR, SRSF4, ACBD6, RORA, UQCRC2, USP32, DLG1, RAB3GAP2, PPM1H, DOCK9, KCNAB2, VCL, RPLP1, SSBP3, KIAA1328, MFGE8, ARHGAP24, RFWD3, WDFY3, ROCK1, TAF15, NCOA6,
MGME1, SPIDR, ARL8B, RAB6B, ZFP36L2, STXBP5, UBE2D2, ZMIZ1, XKR3, ZC3H18, IFNAR1, PAXBP1, GRK3, SERPINA2, SUZ12, RNF24, DMXL2, SLC44A5, IARS1, BAZ2B, AKAP9, LAPTM4B, MKLN1, ARLN, ALS2,
XYLB, OAZ1, KLHDC10, MYO9A, CASTOR2, APOBEC3C, PDIA3, SDCCAG8, RANBP3, CLTCL1, ARIH1, TMEM117, ATG5, DROSHA, SOD2, SFXN5, ACAD10, SNRPG, DDX56, MSL2, RPN2, RPL12, ITPR1, THRAP3, ABL1,
ACSL3, MED15, ANKRD28, FNDC3B, SORT1, TBL1XR1, SUCLG2, PPP1R12A, CELF2, SMG9, NDUFS8, PSMD4, DNPEP, EHMT1, DESI2, TNIK, SLC35F2, ANAPC16, ATXN7, MYH10, PRKCB, DNAJC6, RSRP1, CAMKMT, SNRPB,
COX6A1, ZNF367, SIPA1L1, WDR11, RREB1, NFE2L2, DIAPH3, RTCB, BRIP1, STAT5B, VPS54, ZCCHC7, EXOC6B, ATRX, THOC2, PRICKLE1, RPL4, BAZ1B, INO80, KLHL22, RAPGEF1, GFOD1, FAM117A, VOPP1, PSMD13,
MGAT5, WDR43, MAPRE2, TTLL10, TSGA10, ERC2, SLC25A37, MARK2, YARS1, MFSD12, PARP4, CREB5, TAOK1, VPS41, NSMAF, TWSG1, BTBD9, USP20, CDC45, ITSN1, FAF1, MYT1, CLINT1, TMEM38B, RAB40C,
PFKFB3, SEL1L3, PPP2R1B, RPL9, PHF14, MARCHF7, RBM39, KANSL1, ALG13, TMEM158, CDK13, FUBP3, AP1S2, TTLL7, TMEM123, MLLT10, ACAP2, CFH, PABPC1, SOAT2, VPS51, GPATCH8, HBE1, SKP1, ADARB1,
NASP, SNX9, SMC5, TXNIP, PTK2, CD46, BROX, BCAS3, RCOR3, DGLUCY, KIF21A, PRELID2, PIP4K2A, UBA1, CHAF1A, RBM5, YPEL1, ABCC1, PCDH9, SCN9A, MED13L, DMD, HNRNPU, OSBPL9, R3HCC1L,
NUP214, VPS72, RNF215, CFAP53, BRCA1, CANX, TMEM245, CPEB3, NFIA, GOLM2, TRIM56, TBC1D5, SLC25A15, ABCC3, ENTPD5, RAB10, ERLIN1, H2AC6, NR6A1, ERC1, ASL, RAB31, UPF2, FBXO42, FTO,
USP40, QKI, TPM4, KDM7A, HSDL2, TMEM108, YJU2B, PI4KA, SLC33A1, BMAL2, NANS, ACADM, HNRNPD, RDX, STAT5A, SPOP, CLOCK, ARMC8, GSE1, MCM4, MTDH, NALF1, TOP3A, POM121, RTTN,
GP6, ZNF266, ZNF292, ANKS6, TRPC1, TNPO1, SEMA3C, URGCP, BIRC6, TCF12, PHGDH, ZNF43, SMC6, ZMYM4, FUBP1, BAZ1A, CPNE1, SLC71A2, ATP2C1, MEIS2, MAD1L1, MORC2, HBZ, RPL5, MITF,
SLMAP, DIP2A, KYAT3, UBR3, CENPP, PDZD8, HBA2, CDC73, ARPP19, HAT1, SETD5, NSMCE2, STXBP3, NLRP1, NCALD, DCBLD2, ZNF609, ARHGAP21, WWOX, DHX32, FKBP15, RC3H1, ZNF644, N4BP2L2, MCM6,
RESF1, VPS13C, RAP1B, SLA2, MAGED1, ELL, KYAT1, LONRF2, FBXL20, XPO7, FARS2, GIGYF2, MELK, ST8SIA6, KDM2B, DNAJC1, KMT2E, NBR1, PKP4, DHRS7B, CCM2, CLSTN1, ANKIB1, GCLM, FBXO34,
SPECC1, GAPVD1, CNOT10, FBXL17, PRIM2, AHCTF1, ACTR3, PUM1, GCLC, PPP6R1, LTN1, DCAF7, CARS1, GUSB, GRAMD1A, GAB2, ZDHHC14, KDM4C, KAT2B, ADGRB3, VPS13B, TCERG1, TTC7A, SLC39A8, ARHGAP15,
ZNF652, ATP11B, NEK7, AVL9, RSBN1L, SNRK, SREK1IP1, LRRFIP2, SLC23A1, SCMH1, TMEM161B, WWTR1, CAMSAP1, WDR44, TMEM181, EPB41, SOS2, KIF5B, TYMS, LYPLA1, RHD, SLF2, USP48, PPFIA1, FANCI,
FHIT, MAPK6, KIAA1191, DAPK1, BCAP29, SCFD1, FHIP1B, PRKAR2B, ZNF197, MAPK1, COP1, ANAPC5, PDPK1, NEDD4, BPTF, MANBA, CKAP5, MACROH2A1, SERINC5, EIF4G3, NCAPD3, NR2C2, TMEM44, NCOA1, ZBTB11,
CTDSPL, TRRAP, APBB2, HLCS, NT5C2, TTC3, AKAP11, VPS4A, TEAD1, HIF1A, ACER3, ZNF770, CAPN15, TMEM135, FLOT2, PTPRA, H3C4, TNRC18, RERE, BCL2L13, AGPS, EEA1, GPAT3, PHLPP1, HBA1,
SQSTM1, PMM2, DTL, PDCD6IP, ANK3, CLIC4, TGFBR1, MORC3, ARIH2, TMEM131, ACD, SS18L2, PSMA5, NSD2, RALA, MPHOSPH9, MTHFR, UFD1, PRKRIP1, RNFT2, GABPB1, GLE1, ELF2, TP63, UPF3A,
LRIF1, PHF21A, HS2ST1, KIAA1958, POT1, ATAD2, CTNNB1, ABHD5, SREBF2, NVL, WDR27, IQGAP2, YY1AP1, THRB, TOP6BL, PEMT, CEP350, OGA, HADH, ATF7IP2, SAMSN1, GOLGB1

Down-regulated or lower (500):
PKIB, AKR1A1, PARP1, NOL10, DBT, CNOT6L, CEP170, TIPIN, RPL37, JMJD1C, PUS7, PEX6, ZNF318, SLC25A3, PHYKPL, KRT19, WWC2, GAPDH, CCNG1, DIS3L2, VKORC1L1, SLC6A6, SLCO2B1, PITX1, MTCL1,
FAM193A, EIF3H, MYO3B, SLC39A6, E2F3, SEPTIN9, SET, EDARADD, SF3A3, MAP4K5, CDC42, SUMO2, UBR5, SCARB1, TAOK3, SCAF1, SFMBT2, AHDC1, GGNBP2, UBA6, DDX50, KIF2C, DARS1, PHACTR4, MYO1E,
MSN, PARVB, PPP4R1, PPP4R3B, PSMD8, SCG3, CCNK, NGLY1, VPS13D, CLASP2, TSC22D2, CHSY1, RFX3, TPI1, SHTN1, RSL24D1, RELN, NSD1, TGOLN2, TAPBP, SEC24D, PLIN4, HSPA5, ZDHHC5, SP3,
NUP98, TIMM9, HADHA, RANBP9, MRPS27, GSK3B, GALNT5, NOL9, MTG2, AGO2, TBC1D14, NR2F2, LETM1, HSP90AB1, PPIB, CUL1, YTHDC1, UBP1, STK38, RFX7, ZNF146, ADD3, DCAF6, UBE3D, ANKLE2,
HSPA9, LIMA1, ELOVL5, GFPT1, SCFD2, HSP90AA1, HNRNPC, SERF2, KHDRBS1, ZFPM2, RAP1A, PSMA3, TMED3, BRD2, PRPF38B, SEMA3A, RUFY1, ADAMTS3, ATP5MC2, DNM2, MAML2, HMGA1, ZNF562, HERC4, PKN2,
H4C3, SLC1A5, GNPDA1, AATF, PROC, YY1, SQLE, LYN, AAGAB, OSBPL3, ARFIP1, MTR, CTBP2, ABCC4, SNRNP70, PSMB2, ZNF518A, FLNC, ADAMTSL4, TUBB, MEF2C, DSTYK, PRKCA, STAT3, SLC35F5,
SGMS1, EML4, TET1, CXXC5, MIA3, ATP6V0A1, KCMF1, UIMC1, SMYD3, PSMA1, ATP6V1E1, OPA3, SLC35E2B, RPS16, ENOSF1, YIPF4, PPP6R2, YES1, SMARCAD1, TRAK1, NCOA3, URI1, UBE2H, RBM6, EEF2,
RPS14, TM2D1, BLTP1, FTL, FAM13A, SUMF1, RPL15, LCMT1, MARCHF3, HEATR1, NSUN4, CDH12, TBL1X, ERI1, NPLOC4, PTER, CDCA2, SMARCA4, MDN1, JPT1, USP15, SPIRE1, KLHL18, XPO5, MINDY2,
MUSK, ABHD18, OSBPL6, CHD9, HSPD1, ATAD2B, CHD4, PRPF40A, TXNDC12, CHST11, PTH2R, CHD8, FNBP1, ATXN10, NPRL3, USP47, SPRED2, PTMA, EYA3, IGF2BP1, DST, TPX2, CDC123, RALY, FOXK1,
RNF121, NRDC, HELZ, CNTNAP2, NFATC3, FBH1, KIF4A, MOB1B, ZZZ3, KMT2A, BCLAF1, UBE2R2, HMGXB4, IQGAP1, QSER1, RPS15, TBCA, PGPEP1, MTRFR, EIF3I, RIPOR3, MOB3B, CARD11, PRR11, ASPH,
CUX1, LRBA, EIF3E, NUP160, ENSA, HNRNPUL1, PLD3, TMEM41B, BRIX1, DHRS3, ERO1A, SOS1, SMURF1, ZNF106, SLC7A11, PPP2R2A, KSR1, SEC31A, CSNK2A2, TCOF1, ARID4A, DYNC1H1, EGFL7, CCDC47, TMC6,
RASSF3, SUSD1, GOT2, ZNF785, WDR59, FBXL13, AIG1, BMP2K, TRAP1, PSMD2, MYB, CAPN7, CALR, CDC37, CSE1L, SLC38A1, EZR, TPST2, SLC38A2, NOL4L, FAM171A1, TIAM2, AK1, SLC2A1, CRLF3,
ARL15, TFCP2, MRPS21, MYO19, RPLP0, TAF2, CHD1, EIF3B, SDHB, CCNI, SMG1, LTBP1, MYDGF, NEMP1, EIF5B, XRCC4, ORC5, STXBP4, SPTLC2, RABGAP1, KIF15, COL15A1, DNAJB6, CBFA2T2, TMBIM6,
BTBD7, GSPT1, TPR, TAC4, TRAM1, MBOAT7, ENOX2, ANK1, MAP3K7, VAPA, UBL4A, FDPS, VPS29, HDAC8, KTN1, CENPF, PPP2R5E, MADD, SPPL3, ROCK2, PPM1F, EEF1D, UBXN7, PIK3CB, CCDC91,
LIN28B, MBD4, ARF1, FLNA, DKC1, PARK7, WDR33, RBBP4, RHBDD2, TET3, MAP2K1, LRSAM1, EVL, CEP192, TMEM59, COA7, UBA2, RNF157, KRT8, PHF20, MRTFA, TMEM41A, MRPL41, RNF216, HSPA4,
GABRG3, CCDC137, TOP2A, PTGES3, FAR1, DNAH14, MAP3K2, GALNT2, RABGAP1L, ARID1B, REPS1, CDK6, SRPK2, DDX10, TSR1, DIAPH1, CYRIB, TBCE, WASF2, CYB561, COMT, MATR3, ZBTB35, RNF115, RRP36,
PAFAH1B2, LRRC8B, HNRNPDL, SEMA4B, ARHGAP18, SIRAL2, ADD1, ADAMTS14, FBXO28, MLEC, EIF4E, ENPP3, KMT2C, SLC2A3, TGFB1, YWHAQ, PIGU, ANKRD17, ZEB2, ACTR3B, ALDH1A2, CCDC138, ST3GAL2, RPL3, FOSL1,
CFLAR, UVRAG, NFAT5, RTF2, RHOBTB3, BUB1, RBL1, DOT1L, LARP1B, BSG, SLC25A21, NCAM2, IGF2BP2, U2SURP, SPATS2, SSRP1, FAM135A, LAMP2, RPS3, RPL30, LSM14A, GRIN2D, KIF13B, TRAPPC8, SUPT3H,
IMMP2L, HS3ST3A1, SLC10A7, TMEM131L, CLIP1, PAIP2, SRPK1, USP34, TOX4, DPEP2, TBCK, ECPAS, RBM10, NEDD4L, PRKAR1B, SH3D19, PICALM, RHOA, ARID4B, REST, FOXJ3, SOX5, PLAGL1, ACTG1, CDC14A,
QRICH1, UBAP2, YWHAG, NDE1, XIAP, ACSL4, PDS5B, SSR1, GNB1, CPED1, TYW1, ASPM, KPNA6, ILF3, PIK3R1, CDIN1, LARP1, R3HDM2, DOCK8, SACK1D, GEMIN5, CDK8, ASH2L, SKI, POLR2B
